# CPC007 HA1E 24H-ncgc00182833-01-10.0

Organism: Homo sapiens
Source: Enrichr library LINCS L1000 Chem Pert
Set type: genes differentially expressed after treatment with a drug or compound
Resource: https://clue.io/

Up-regulated or higher (47):
- HEXB (hexosaminidase subunit beta)
- LINC01565 (long independently transcribed non-coding RNA 1565)
- ZNF783 (zinc finger protein 783)
- ATXN2L (ataxin 2 like)
- CD58 (CD58 molecule)
- SH3BP5 (SH3 domain binding protein 5)
- PLS1 (plastin 1)
- DYRK2 (dual specificity tyrosine phosphorylation regulated kinase 2)
- ZNF813 (zinc finger protein 813)
- VAV3 (vav guanine nucleotide exchange factor 3)
- HDAC6 (histone deacetylase 6)
- RUVBL1 (RuvB like AAA ATPase 1)
- LOC100505650
- CCL5 (C-C motif chemokine ligand 5)
- ABCA5 (ATP binding cassette subfamily A member 5)
- DPT (dermatopontin)
- HLA-DMA (major histocompatibility complex, class II, DM alpha)
- ZNHIT3 (zinc finger HIT-type containing 3)
- ACOT7 (acyl-CoA thioesterase 7)
- BCR (BCR activator of RhoGEF and GTPase)
- USP6NL (USP6 N-terminal like)
- APOE (apolipoprotein E)
- RPL18 (ribosomal protein L18)
- APOOL (apolipoprotein O like)
- ZNHIT2 (zinc finger HIT-type containing 2)
- ZNHIT6 (zinc finger HIT-type containing 6)
- ZYX (zyxin)
- CACYBP (calcyclin binding protein)
- ZNF79 (zinc finger protein 79)
- ZSCAN12 (zinc finger and SCAN domain containing 12)
- RNF34 (ring finger protein 34)
- RASGRF1 (Ras protein specific guanine nucleotide releasing factor 1)
- ACTL7A (actin like 7A)
- CCDC144A (coiled-coil domain containing 144A)
- ZNF787 (zinc finger protein 787)
- CDK13 (cyclin dependent kinase 13)
- BICD2 (BICD cargo adaptor 2)
- PRPF18 (pre-mRNA processing factor 18)
- NR0B2 (nuclear receptor subfamily 0 group B member 2)
- CA4 (carbonic anhydrase 4)
- CCHCR1 (coiled-coil alpha-helical rod protein 1)
- ALG12 (ALG12 alpha-1,6-mannosyltransferase)
- ARMC6 (armadillo repeat containing 6)
- ASAP3 (ArfGAP with SH3 domain, ankyrin repeat and PH domain 3)
- PTK2B (protein tyrosine kinase 2 beta)
- DCAF6 (DDB1 and CUL4 associated factor 6)
- PLXNA1 (plexin A1)

Down-regulated or lower (52):
- ACADL (acyl-CoA dehydrogenase long chain)
- AKR1C3 (aldo-keto reductase family 1 member C3)
- AKT1 (AKT serine/threonine kinase 1)
- ALDH18A1 (aldehyde dehydrogenase 18 family member A1)
- APMAP (adipocyte plasma membrane associated protein)
- ARHGAP28 (Rho GTPase activating protein 28)
- BCLAF1 (BCL2 associated transcription factor 1)
- BTD (biotinidase)
- C6orf62 (chromosome 6 open reading frame 62)
- CA12 (carbonic anhydrase 12)
- CALCRL (calcitonin receptor like receptor)
- CCR1 (C-C motif chemokine receptor 1)
- CD7 (CD7 molecule)
- CDC14B (cell division cycle 14B)
- CDKN2D (cyclin dependent kinase inhibitor 2D)
- CEND1 (cell cycle exit and neuronal differentiation 1)
- CEP290 (centrosomal protein 290)
- COCH (cochlin)
- CREBBP (CREB binding lysine acetyltransferase)
- CRYGA (crystallin gamma A)
- CRYGB (crystallin gamma B)
- DCAF11 (DDB1 and CUL4 associated factor 11)
- DTNA (dystrobrevin alpha)
- ENPP1 (ectonucleotide pyrophosphatase/phosphodiesterase 1)
- GFUS (GDP-L-fucose synthase)
- GOLGA1 (golgin A1)
- GOLPH3 (golgi phosphoprotein 3)
- GRM1 (glutamate metabotropic receptor 1)
- GTF2E2 (general transcription factor IIE subunit 2)
- HAVCR1 (hepatitis A virus cellular receptor 1)
- HLA-DRA (major histocompatibility complex, class II, DR alpha)
- HNRNPH2 (heterogeneous nuclear ribonucleoprotein H2)
- JMJD7 (jumonji domain containing 7)
- KAT7 (lysine acetyltransferase 7)
- MAPK13 (mitogen-activated protein kinase 13)
- MYO1F (myosin IF)
- NOTCH1 (notch receptor 1)
- NPM1 (nucleophosmin 1)
- NPR2 (natriuretic peptide receptor 2)
- NPY (neuropeptide Y)
- OGFRL1 (opioid growth factor receptor like 1)
- PPFIBP2 (PPFIB scaffold protein 2)
- PRL (prolactin)
- PTGER4 (prostaglandin E receptor 4)
- QKI (QKI, KH domain containing RNA binding)
- RGS2 (regulator of G protein signaling 2)
- SHB (SH2 domain containing adaptor protein B)
- SLC35F2 (solute carrier family 35 member F2)
- STAMBP (STAM binding protein)
- TMEM230 (transmembrane protein 230)
- TMEM97 (transmembrane protein 97)
- WASHC3 (WASH complex subunit 3)
